# AD-07-US30_0.01uM

Organism: Homo sapiens
Source: Harmonizome dataset NIBR DRUG-seq U2OS MoA Box Gene Expression Profiles
Set type: drug perturbation
Association: gene-drug perturbation associations by differential expression of gene following drug perturbation
Measurement: gene expression by RNA-seq

Dose=0.01uM, Emodin, Casein Kinase II (CK2) Inhibitors targeting CSNK2A1, CSNK2A2, CSNK2B (Novartis, 3220)

Increased expression (1):
- VAPA (VAMP associated protein A)

Link: https://pubchem.ncbi.nlm.nih.gov/compound/3220
